Organism: Homo sapiens
Source: Enrichr library RNAseq Automatic GEO Signatures Human
Set type: genes differentially expressed between conditions of a GEO RNA-seq study

Up-regulated or higher (250):
KLHL22, RAMP1, ZFYVE9, RBBP9, NEK10, TMEM176A, SHISA5, RNASE1, KRABD3, TMEM176B, PPP1R3G, FIGNL1, GRIK5, GCLM, CAMK2B, SLC25A28, TNFAIP8, NT5M, MSANTD3, FCGBP, ABLIM3, C14orf180, OGDH, SEMA3B, RGN,
UNG, PI4KB, B3GNT7, ACOT4, CKMT2, ZNF883, SVOPL, PDZD2, FBH1, GPAT3, CAMK2A, SLX4, RP13-512J5.1, PHF11, SH2D7, DENND2D, CHRNB1, GUCY2C, PLCL2, ZNF32, ASB15, EPM2A, MINDY4, ASPRV1, TSPYL3,
FBXO40, RBM24, SERPINB1, HUS1, CASC3, FBXL5, SPINT1, TSPOAP1, CDKN3, MTARC2, HSPA6, SLC51B, NUP210, PARP12, PIR, DTL, KCNQ1, PLPP7, CASQ2, MALRD1, GPR85, SLC6A9, CHDH, FAM53B, CDC25B,
MAST2, CHAF1A, NIPSNAP3B, SRXN1, PTTG1, NSD1, PCYT2, CTSL, FAM201B, BTBD6, VEGFD, ZBTB40, PHF19, PITPNM2, MTSS2, PMVK, SPIDR, KCNH2, CNGA1, BDH1, AMT, ECHDC2, HTATIP2, DUSP13B, GAB1,
PPARD, NPAS1, GCKR, MAP3K4, SLC12A7, TXNRD1, INTS15, NSMAF, SULT1A1, CDCA7, AKAP1, CASQ1, CCDC91, FAM120A, RASL12, GSAP, ZGRF1, ASS1P12, SLC13A3, NPR2, N4BP2, NIPAL2, HADH, APBB1, C1R,
RASGRP2, TMTC4, RETREG1, ATF7IP, CYP11A1, ARHGAP4, PRTFDC1, MUM1, GALM, FAN1, ACTRT3, MYOZ1, TRIM16, HENMT1, PEX10, SLCO6A1, GEMIN5, SLC25A14P1, RP11-766F14.2, ITPK1, CYP7B1, CMPK2, SLC4A3, ANKRD9, GYPC,
MYBL1, FECH, HYI, ENAM, AIFM2, NXPE3, ART1, FOXM1, DNMT3A, UNC13D, PACS2, TRIM16L, DNAJC5G, FAAH, SNHG28, LINC03040, MTMR4, DTX3, C11orf52, KBTBD13, ARL2-SNX15, GCDH, MCM10, ME1, SPMAP2L,
ARHGEF40, ZBTB38, FTL, HMOX2, ANKRD63, THAP11, GMNN, ARMC2, ADCY9, RNF175, ABCB6, SRPK3, COQ8A, FYCO1, TENM2, KY, PRXL2A, TPCN1, ADPRH, CBY3, AC009022.1, STAT6, CLPP, CEP85, SRL,
TIRAP, RNLS, PKMYT1, NFE2, CLSPN, MAT1A, HMOX1, PRRG3, CLUL1, MYO18A, NIPAL1, DDIAS, OLFML2A, OGN, MYOZ3, ADI1, TFEB, BEST4, DMTN, MAFG, RD3L, ERLIN2, APOLD1, PLEKHG4B, MAEL,
NQO1, NEURL1B, SLC16A5, TELO2, TMCO4, DES, DIS3L, ZNF76, BRCA2, CCND3, UBE2Q2P16, C1S, PCMTD2, EEFSEC, EGF, MCM5, SOCS6, AKR1C3, ZCCHC2, MYOG, TRIM47, XK, FBXW4, UBR1, GRK5

Down-regulated or lower (250):
AC005477.1, AC073065.3, ACTA1, ADAM20P1, ADAMTS9, AF011889.5, AGTRAP, ALAS1, ALDH1L2, AMPD2, ANGPT4, ANXA1, ARHGAP32, ARID5A, ARPC4, ATF6, ATP2B4, B3GAT1, BBLN, BMPER, BNIP3L, BZW1P2, C1orf122, CAMK2N2, CAPZA1,
CAPZB, CARMIL2, CCT2, CD44, CDC42EP5, CDH15, CDK9, CDKN2B, CDR1, CES2, CILP, CLIP2, CNIH2, CNN1, CNRIP1, CNTN1, CNTNAP1, CNTNAP2, COL4A4, COL5A3, COL8A1, COLEC10, COPB1, CPA4, CRMP1,
CRYBB3, CSRNP1, CSRP1, CTD-2319I12.10, CTXN1, CUX2, CXCL14, CYP1B1, DKK1, DLGAP4, DMD, DNAI1, DPCD, DSEL, DTD1, DUSP10, EFHD1, EGFR, EIF5A, ENDOD1, ESYT1, ETV4, FAT3, FBXL16, FBXO41,
FCHSD1, FGFR3, FGFRL1, FNBP1L, FNDC10, FOSL2, FSCN2, FZD8, GCNT1, GCNT4, GNG2, GORAB, GPRIN1, GRIK2, GRIN2C, GXYLT2, H4C15, HAS1, HBEGF, HCN2, HECTD2, HEY1, HOMER2, HS3ST3B1, IFITM3,
IL1RAP, IL31RA, INA, ISG15, ITGA4, ITGB3, ITPR2, JCAD, KCNC3, KDM3A, KIAA0930, KIAA1549L, KIRREL1, KLF7, KLHL29, KRT18, KRT8, L1CAM, LMOD1, LRRC1, LY6E, LYN, LYSMD2, MAPK8IP1, MEIS3,
MEMO1, MEST, METRN, MPG, MTND4P14, MYO1D, MYO7B, NALF1, NALF2, NARF, NBL1, NLGN2, NPM1P8, NPPA, NPPB, NPY1R, NRCAM, NRIP1, NUDT18, NUDT19P3, NUTF2, OAF, OMG, ONECUT2, ORAI2,
PAPPA, PARVA, PCDH1, PCDH10, PCDHGC3, PDPN, PELI1, PFDN1, PHYHIPL, PLAT, PLAU, PLCH2, PLPPR2, PLS1, PPFIA3, PPP2R1A, PPP3CA, PRAG1, PRKCB, PRR7, PRSS45P, PRSS50, PTGES3L-AARSD1, PTGS2, PTPRS,
PTX3, RAB24, RAB3B, RAI14, RAP1B, RERG, RIMS3, RLF, RND3, RP11-302B13.1, RP11-367O10.1, RP11-577H5.1, RP13-33H18.1, RPL12P15, RRAS, RRAS2, RTN2, RYR3, S100A10, SARM1, SCN3B, SELENOH, SEPTIN11, SERPINI1, SFXN3,
SH2B3, SLC1A1, SLC25A22, SLC2A13, SLC35F2, SND1, SNURF, SORL1, SOX8, SPATA2L, SPRED3, SPRY1, SRPX2, ST6GALNAC6, STAU1, STMN2, STMN3, STX2, SV2C, SYNPO2L, SYT4, TBC1D22A, TCAF1, TFRC, TGFBR1,
TIMP1, TIMP2, TLCD3B, TMEM198, TMOD2, TMOD3, TMSB4X, TNFRSF12A, TNFRSF19, TP53I11, TRPC5, TUBA1A, TUBB3, TUBB6, UCK2, UNC13A, VAV3, WNK4, WNT5B, XKR6, ZFP91-CNTF, ZNF292, ZNF654, ZSWIM6, ZYX

Gene set: Effect Iron Overload Ipsc-Cms GSE141678 1
Study: GSE141678
